Organism: Homo sapiens
Source: Enrichr library LINCS L1000 Chem Pert
Set type: genes differentially expressed after treatment with a drug or compound
Resource: https://clue.io/

Up-regulated or higher (106):
- MX1 (MX dynamin like GTPase 1)
- HERC5 (HECT and RLD domain containing E3 ubiquitin protein ligase 5)
- IL32 (interleukin 32)
- MPPED2 (metallophosphoesterase domain containing 2)
- HERC6 (HECT and RLD domain containing E3 ubiquitin protein ligase family member 6)
- PDLIM5 (PDZ and LIM domain 5)
- AKAP12 (A-kinase anchoring protein 12)
- DPYSL3 (dihydropyrimidinase like 3)
- GRAMD2B (GRAM domain containing 2B)
- CAPN1 (calpain 1)
- GBP2 (guanylate binding protein 2)
- RHOV (ras homolog family member V)
- RTN2 (reticulon 2)
- FERMT2 (FERM domain containing kindlin 2)
- IRF9 (interferon regulatory factor 9)
- ALDH2 (aldehyde dehydrogenase 2 family member)
- USP18 (ubiquitin specific peptidase 18)
- BST2 (bone marrow stromal cell antigen 2)
- ISG15 (ISG15 ubiquitin like modifier)
- IL6ST (interleukin 6 cytokine family signal transducer)
- TNFAIP3 (TNF alpha induced protein 3)
- CDH2 (cadherin 2)
- CLIC3 (CLIC family member 3)
- IFITM2 (interferon induced transmembrane protein 2)
- IFIH1 (interferon induced with helicase C domain 1)
- FADS1 (fatty acid desaturase 1)
- NUPR1 (nuclear protein 1, transcriptional regulator)
- HSPG2 (heparan sulfate proteoglycan 2)
- COL3A1 (collagen type III alpha 1 chain)
- RPS4Y1 (ribosomal protein S4 Y-linked 1)
- MMP10 (matrix metallopeptidase 10)
- CYFIP1 (cytoplasmic FMR1 interacting protein 1)
- RCAN1 (regulator of calcineurin 1)
- PLA2G4A (phospholipase A2 group IVA)
- CADM1 (cell adhesion molecule 1)
- CXCL10 (C-X-C motif chemokine ligand 10)
- IFITM1 (interferon induced transmembrane protein 1)
- SP100 (SP100 nuclear body protein)
- PKIG (cAMP-dependent protein kinase inhibitor gamma)
- PLSCR1 (phospholipid scramblase 1)
- LST1 (leukocyte specific transcript 1)
- CXCL11 (C-X-C motif chemokine ligand 11)
- IFI44 (interferon induced protein 44)
- HERPUD1 (homocysteine inducible ER protein with ubiquitin like domain 1)
- SMCO4 (single-pass membrane protein with coiled-coil domains 4)
- OAS1 (2'-5'-oligoadenylate synthetase 1)
- OAS3 (2'-5'-oligoadenylate synthetase 3)
- HSD17B11 (hydroxysteroid 17-beta dehydrogenase 11)
- IFI27 (interferon alpha inducible protein 27)
- RSAD2 (radical S-adenosyl methionine domain containing 2)
- NNMT (nicotinamide N-methyltransferase)
- HLA-C (major histocompatibility complex, class I, C)
- MALL (mal, T cell differentiation protein like)
- TPM1 (tropomyosin 1)
- CFLAR (CASP8 and FADD like apoptosis regulator)
- HLA-B (major histocompatibility complex, class I, B)
- C1S (complement C1s)
- PSMB8 (proteasome 20S subunit beta 8)
- PDLIM3 (PDZ and LIM domain 3)
- EDN1 (endothelin 1)
- IDO1 (indoleamine 2,3-dioxygenase 1)
- NMU (neuromedin U)
- IFIT3 (interferon induced protein with tetratricopeptide repeats 3)
- IFIT1 (interferon induced protein with tetratricopeptide repeats 1)
- ICAM1 (intercellular adhesion molecule 1)
- NEDD9 (neural precursor cell expressed, developmentally down-regulated 9)
- SOD2 (superoxide dismutase 2)
- WSB1 (WD repeat and SOCS box containing 1)
- GBP1 (guanylate binding protein 1)
- SAT1 (spermidine/spermine N1-acetyltransferase 1)
- SLPI (secretory leukocyte peptidase inhibitor)
- BAMBI (BMP and activin membrane bound inhibitor)
- CFH (complement factor H)
- HLA-G (major histocompatibility complex, class I, G)
- TNNT1 (troponin T1, slow skeletal type)
- IRF7 (interferon regulatory factor 7)
- XAF1 (XIAP associated factor 1)
- NFKBIA (NFKB inhibitor alpha)
- CD9 (CD9 molecule)
- IFI35 (interferon induced protein 35)
- FOXO1 (forkhead box O1)
- TNFSF10 (TNF superfamily member 10)
- CXCL9 (C-X-C motif chemokine ligand 9)
- IFI44L (interferon induced protein 44 like)
- CALD1 (caldesmon 1)
- HLA-F (major histocompatibility complex, class I, F)
- CSF2RB (colony stimulating factor 2 receptor subunit beta)
- P4HA2 (prolyl 4-hydroxylase subunit alpha 2)
- HLA-E (major histocompatibility complex, class I, E)
- C3 (complement C3)
- STAT1 (signal transducer and activator of transcription 1)
- GPC1 (glypican 1)
- SCPEP1 (serine carboxypeptidase 1)
- TAP1 (transporter 1, ATP binding cassette subfamily B member)
- DDX60 (DExD/H-box helicase 60)
- ABAT (4-aminobutyrate aminotransferase)
- IFI6 (interferon alpha inducible protein 6)
- DHRS7 (dehydrogenase/reductase 7)
- PON2 (paraoxonase 2)
- OAS2 (2'-5'-oligoadenylate synthetase 2)
- EIF2S3 (eukaryotic translation initiation factor 2 subunit gamma)
- EMX2 (empty spiracles homeobox 2)
- GSN (gelsolin)
- SERPING1 (serpin family G member 1)
- FHL1 (four and a half LIM domains 1)
- DDIT4 (DNA damage inducible transcript 4)

Down-regulated or lower (47):
- FJX1 (four-jointed box kinase 1)
- MYBL1 (MYB proto-oncogene like 1)
- PHLDA1 (pleckstrin homology like domain family A member 1)
- LIMCH1 (LIM and calponin homology domains 1)
- MAP7 (microtubule associated protein 7)
- HMGA2 (high mobility group AT-hook 2)
- FLRT2 (fibronectin leucine rich transmembrane protein 2)
- F13A1 (coagulation factor XIII A chain)
- TRIB2 (tribbles pseudokinase 2)
- SH3YL1 (SH3 and SYLF domain containing 1)
- HOPX (HOP homeobox)
- DNAJB6 (DnaJ heat shock protein family (Hsp40) member B6)
- FERMT1 (FERM domain containing kindlin 1)
- FMOD (fibromodulin)
- NQO1 (NAD(P)H quinone dehydrogenase 1)
- MAPK13 (mitogen-activated protein kinase 13)
- IL13RA2 (interleukin 13 receptor subunit alpha 2)
- HSP90AA1 (heat shock protein 90 alpha family class A member 1)
- PRSS2 (serine protease 2)
- PLK2 (polo like kinase 2)
- HSD17B2 (hydroxysteroid 17-beta dehydrogenase 2)
- EREG (epiregulin)
- CCDC92 (coiled-coil domain containing 92)
- ITGA6 (integrin subunit alpha 6)
- GLRX (glutaredoxin)
- CCND1 (cyclin D1)
- ANP32A (acidic nuclear phosphoprotein 32 family member A)
- CD44 (CD44 molecule (IN blood group))
- AHR (aryl hydrocarbon receptor)
- SPINK2 (serine peptidase inhibitor Kazal type 2)
- BEX1 (brain expressed X-linked 1)
- ALDH1A3 (aldehyde dehydrogenase 1 family member A3)
- SPRY2 (sprouty RTK signaling antagonist 2)
- FOSL1 (FOS like 1, AP-1 transcription factor subunit)
- STX1A (syntaxin 1A)
- NET1 (neuroepithelial cell transforming 1)
- POLG2 (DNA polymerase gamma 2, accessory subunit)
- DKK1 (dickkopf Wnt signaling pathway inhibitor 1)
- ITGB5 (integrin subunit beta 5)
- SFRP1 (secreted frizzled related protein 1)
- DUSP6 (dual specificity phosphatase 6)
- SOX9 (SRY-box transcription factor 9)
- F3 (coagulation factor III, tissue factor)
- KCNN4 (potassium calcium-activated channel subfamily N member 4)
- PROM1 (prominin 1)
- YWHAZ (tyrosine 3-monooxygenase/tryptophan 5-monooxygenase activation protein zeta)
- MAB21L2 (mab-21 like 2)

Set: LJP008 HA1E 24H-PD-0325901-0.37
